Methotrexate_COLO 205
Homo sapiens, Harmonizome dataset Tahoe Therapeutics Tahoe 100M Perturbation Atlas

Methotrexate perturbation in COLO 205 cell line (Tahoe Therapeutics)

Set type: drug perturbation
Association: gene-drug perturbation associations by differential expression of gene following drug perturbation
Measurement: gene expression by RNA-seq

Increased expression (100):
SMAD3, SCD, GNPDA1, COG6, FOXO3, DHFR, CYP3A5, CPEB4, FNIP1, GAREM1, NCOA2, UBAP1, PDZD8, B4GALT5, TJP2, SHB, SREBF2, PTBP3, EREG, FEM1C, XDH, CLTC, CORO1C, NRIP1, DSCAM,
SPICE1, TNNC1, EPB41, PTPN12, DIAPH3, FKBP9, MON2, KIF16B, GOLGA2, TMTC2, MTUS1, METTL15, PLEKHA1, SPTLC1, FNIP2, KYNU, PPP6R3, PADI1, PHC3, GBE1, RFFL, FANCI, KAZN, AVL9, YAP1,
SLC5A3, INTS6, GULP1, MBNL2, SLK, PDXDC1, GOLGA3, MLPH, RPS18, HCN1, ABCA5, RC3H2, SEMA4B, CWF19L2, PDLIM5, PCBP2, PHLDA1, TOX3, VOPP1, RARS2, FRK, IRAK2, APOL2, FAM114A1, DCP2,
COPA, UPF2, PICALM, MBD5, YY1AP1, PRKCI, LPIN1, MCEE, MKRN1, USP53, TMEM135, CEP57, MINDY2, DIAPH1, SEC24D, CFAP44, TMEM65, STX18, SMG5, DYRK1A, BAG6, LRCH1, RARS1, ZFYVE27, CCDC14

Decreased expression (100):
- B2M (beta-2-microglobulin)
- EPSTI1 (epithelial stromal interaction 1)
- HSPA5 (heat shock protein family A (Hsp70) member 5)
- TPT1 (tumor protein, translationally-controlled 1)
- RNF213 (ring finger protein 213)
- LCN2 (lipocalin 2)
- HSP90B1 (heat shock protein 90 beta family member 1)
- GAPDH (glyceraldehyde-3-phosphate dehydrogenase)
- IFI6 (interferon alpha inducible protein 6)
- UBC (ubiquitin C)
- EZR (ezrin)
- STAT1 (signal transducer and activator of transcription 1)
- XAF1 (XIAP associated factor 1)
- MX1 (MX dynamin like GTPase 1)
- RIGI (RNA sensor RIG-I)
- SQSTM1 (sequestosome 1)
- PTMA (prothymosin alpha)
- JUN (Jun proto-oncogene, AP-1 transcription factor subunit)
- MX2 (MX dynamin like GTPase 2)
- HLA-B (major histocompatibility complex, class I, B)
- PKM (pyruvate kinase M1/2)
- PERP (p53 apoptosis effector related to PMP22)
- LOC102724023 (glutamine amidotransferase class 1 domain containing 3B)
- RRBP1 (ribosome binding protein 1)
- IFIT3 (interferon induced protein with tetratricopeptide repeats 3)
- C6orf132 (chromosome 6 open reading frame 132)
- SP100 (SP100 nuclear body protein)
- PARP14 (poly(ADP-ribose) polymerase family member 14)
- FOS (Fos proto-oncogene, AP-1 transcription factor subunit)
- RPL23 (ribosomal protein L23)
- TMSB10 (thymosin beta 10)
- ZMYND8 (zinc finger MYND-type containing 8)
- AHNAK (AHNAK nucleoprotein)
- ANXA2 (annexin A2)
- PDIA3 (protein disulfide isomerase family A member 3)
- RABGAP1L (RAB GTPase activating protein 1 like)
- PLSCR1 (phospholipid scramblase 1)
- TSHZ2 (teashirt zinc finger homeobox 2)
- GMDS (GDP-mannose 4,6-dehydratase)
- LMO7 (LIM domain 7)
- EPCAM (epithelial cell adhesion molecule)
- LYZ (lysozyme)
- ELF3 (E74 like ETS transcription factor 3)
- IFI27 (interferon alpha inducible protein 27)
- EGR1 (early growth response 1)
- SLC12A2 (solute carrier family 12 member 2)
- P4HB (prolyl 4-hydroxylase subunit beta)
- GCLC (glutamate-cysteine ligase catalytic subunit)
- SSH2 (slingshot protein phosphatase 2)
- ENO1 (enolase 1)
- ITGA6 (integrin subunit alpha 6)
- SYNE2 (spectrin repeat containing nuclear envelope protein 2)
- RSAD2 (radical S-adenosyl methionine domain containing 2)
- IRS2 (insulin receptor substrate 2)
- ERC2 (ELKS/RAB6-interacting/CAST family member 2)
- TMC5 (transmembrane channel like 5)
- PRKCA (protein kinase C alpha)
- ARL6IP1 (ARL6 interacting reticulophagy regulator 1)
- VMP1 (vacuole membrane protein 1)
- DDX60 (DExD/H-box helicase 60)
- RUNX1 (RUNX family transcription factor 1)
- MAML2 (mastermind like transcriptional coactivator 2)
- IFIT2 (interferon induced protein with tetratricopeptide repeats 2)
- TRIO (trio Rho guanine nucleotide exchange factor)
- DDX60L (DExD/H-box 60 like)
- EIF2AK2 (eukaryotic translation initiation factor 2 alpha kinase 2)
- ARHGAP26 (Rho GTPase activating protein 26)
- IRF1 (interferon regulatory factor 1)
- MUC13 (mucin 13, cell surface associated)
- LOC112694756 (uncharaterized LOC112694756)
- PLA2G2A (phospholipase A2 group IIA)
- FTL (ferritin light chain)
- MSI2 (musashi RNA binding protein 2)
- MAP7 (microtubule associated protein 7)
- RPLP1 (ribosomal protein lateral stalk subunit P1)
- UBR2 (ubiquitin protein ligase E3 component n-recognin 2)
- RPL19 (ribosomal protein L19)
- S100A10 (S100 calcium binding protein A10)
- YWHAZ (tyrosine 3-monooxygenase/tryptophan 5-monooxygenase activation protein zeta)
- TPI1 (triosephosphate isomerase 1)
- STS (steroid sulfatase)
- EIF1 (eukaryotic translation initiation factor 1)
- RPS6 (ribosomal protein S6)
- ETV6 (ETS variant transcription factor 6)
- HLA-E (major histocompatibility complex, class I, E)
- EPHB2 (EPH receptor B2)
- PMP22 (peripheral myelin protein 22)
- SLC38A1 (solute carrier family 38 member 1)
- SAMD9 (sterile alpha motif domain containing 9)
- ARID4B (AT-rich interaction domain 4B)
- ACTN4 (actinin alpha 4)
- NCOA7 (nuclear receptor coactivator 7)
- H1-0 (H1.0 linker histone)
- GFPT1 (glutamine--fructose-6-phosphate transaminase 1)
- HLA-C (major histocompatibility complex, class I, C)
- STAT3 (signal transducer and activator of transcription 3)
- TRERF1 (transcriptional regulating factor 1)
- LPP (LIM domain containing preferred translocation partner in lipoma)
- HNRNPA2B1 (heterogeneous nuclear ribonucleoprotein A2/B1)
- RPL35A (ribosomal protein L35a)
